# CRCGN009_HEPG2_24H:F12

Organism: Homo sapiens
Source: Harmonizome dataset Carcinogenome Chemical Perturbation Carcinogenicity Signatures
Set type: small molecule perturbation
Association: gene-small molecule perturbation associations by differential expression of gene following small molecule perturbation
Measurement: gene expression by L1000 assay

DMSO perturbation at 24 h in HEPG2 (Carcinogenome)

Increased expression (45):
PPARG, PLCB3, EPHB2, CCDC92, LCN2, SATB1, RAB11FIP1, HERC6, CHMP6, DNAJB2, MNAT1, E2F2, KIFBP, HLA-DRA, NOL3, NUDT9, CDPF1, ICAM1, FPGS, IKBKE, MAP7, CCNF, JADE2, LPAR2, GDF2,
GATA2, GPER1, SNAP25, DCUN1D4, SLC35A3, GNAI2, POLE2, KIF20A, SIX1, SLC6A7, WNT4, MATN4, TBP, RAB21, ACTG2, MYOD1, TGFBR2, TNP1, RNASE12, TREH

Decreased expression (22):
TLR4 CDC25B HERPUD1 IARS2 PCNA TARBP1 ST6GALNAC2 SLC25A13 CASP7 SLC7A5 SLC35F2 LOC124907782 TXNDC9 HMGCS1 ABCF3 FIS1 TLCD3A MAP4K4 STAMBP ZW10 FCGR3B OXA1L
